Organism: Rattus norvegicus
Source: Enrichr library DrugMatrix
Set type: genes differentially expressed in rat or human cells and tissues after a compound
Resource: https://ntp.niehs.nih.gov/drugmatrix/

Up-regulated or higher (277):
Rpsa Nisch Arl2bp Mrps9 Dusp3 Bckdhb Pmpca Atp5f1c Ndufb8 Tns1 Ppfibp1 Acss2 Hspa5 Ube2b Slc4a1ap Arhgef12 Aqp7 Ptpn11 Adora3 Vdac3 Txnip Mccc1 Lamtor2 Macrod1 Ldhb
Mrpl27 Acat1 Dkk3 Fam162a Larp4b Nexn Bmpr2 Hspb7 Ybx1 Secisbp2l Klc1 Tcea3 Rnase4 Cops6 Cox17 Mylk3 Park7 Mrpl30 Rab11b Oxr1 Mfn1 Serping1 Plbd1 Abcc1 Gpihbp1
Rere Hprt1 Acot13 Wdr83os Slc2a4 Oas1k Ivd Nrbp2 Hmgn1 Akap17a Uqcrh Cox7b Spop Mfn2 Wbp2 Fitm2 Acaa2 Optn Rps20 Ptgr2 Gbe1 Kcnt1 Tmem126a Mrpl43 Hrc
Rnf10 Sdhb Rpl23 Ndufs2 Nfe2l2 Hsd17b10 Acox1 Rps17 Cox6a2 Clic5 Tnni3k Glul Lamp1 Plaat3 Lix1l Anp32e Hbs1l Cops9 Psma4 Lrpprc Psenen Rps8 Pacc1 Pdp1 Nudt7
Ywhah Pitpnb Pgk1 Mrps28 Txlnb Grpel1 Bckdk Nf1 Fahd2a Araf Echs1 Ipo13 Cmbl Mdh2 Nlgn2 Nomo1 Cpt1b Retsat Polr2f Cd63 Ankmy2 Auh Arl8b Penk Prodh1
Ndufv2 Mrfap1 Tspan3 Tpm1 Mrps23 Suclg1 Nfib Bag1 Ptgr1 Pde4dip Hspa4 Sdcbp Rps11 Tgoln2 Echdc2 Ndufa3 Cdc50a Amfr Kcna2 Tacr1 Vwf Kgd4 Rufy1 Ccdc141 Ptp4a3
Pnpla2 Mif Ip6k1 Rpl32 Tmem11 Chmp5 Ltap1 Ttc7b Nr1d2 Acadm Cyp2e1 Fyttd1 Esd Zfand6 Rrp7a Coq7 Nme2 Trim63 Aldh6a1 Coa5 Psma6 Paics Eif5b-ps1 Tnni3 Mlip
Decr1 Psmd2 Cpt2 Rreb1 Ivns1abp Plcg1 Bfar Sgcb Herpud1 Afg3l2 Ugp2 Bag3 Tbca Slc38a2 Ndufs6 Ddc Chkb Fmc1 Clu Selenbp1 Ndufb7 RGD1564906 Cox8b Ndufs7 Nek9
Hibadh Bzw2 Hhatl Slc22a3 Commd8 Phldb1 C13h1orf115 Rbbp7 Itga7 Acadl Tomm20 Kars1 Dync1li2 Atp2b1 Dusp2 Bud31 Ccdc47 Pdk1 Mdh1 Kdelr1 Vdac2 St3gal5 Gpcpd1 Dnpep Hmgb1
Ddit4l Srrm2 Slc25a30 Ccnt2 Sypl1 Ckm Dusp11 Tsen34 Ttn Ndufa10l1 Pxmp2 Crat Irf7 Slc16a1 Etfb Acacb Perp Chchd3 Anapc5 Ndufb5 Pcca Fh Slc35f5 Aifm1 Pgap6
Nnt Rps10 Pccb Son Cd74 Ccng1 Qki Mybpc3 Ccl6 Ldaf1 Washc3 Apoe Vegfa Cpd Acadvl Nop53 Timm10 Hadhb Cct2 Cxxc5 HIAT1 Wdr77 Hadh Ankrd10 Atp5f1a
Ppp1cb Eif3g

Down-regulated or lower (323):
Abi3bp, Abra, Acad8, Acads, Acta1, Acta2, Actn2, Adam15, Adamts1, Adamtsl4, Agl, Ak3, Akr1b1, Akt1, Alas2, Alpk3, Anxa1, Anxa2, Ap1s2, Ap2m1, Apoo, Arf4, Arf5, Arhgap21, Arid2,
Armcx3, Atf3, Atp5mc2, Atp5mc3, Atp5pb, Atp5po, Atp6v1c1, Babam2, Bgn, Bmal1, Bri3, Bsg, Btf3, Btg2, C18h18orf32, Calm2, Calm3, Casq1, Cavin1, Cavin2, Cavin3, Cbx6, Ccdc80, Ccn2, Cd36,
Cd48, Cdc42, Cdipt, Cdkn1a, Cfl1, Ciapin1, Cidea, Cisd1, Clic4, Col4a1, Col4a5, Col5a1, Col5a3, Col6a1, Col6a3, Copa, Coq10a, Cox18, Cox19, Cox5a, Cryab, Csrp3, Cstb, Ctbp1, Cyb5a,
Cycs, Dazap1, Dcn, Ddx27, Degs1, Dennd5a, Depp1, Dlat, Dmac1, Dnajc15, Doc2g, Dph3, Dsp, Dstn, Dusp7, Dusp8, Dynll1, Eef1g, Egln1, Egln3, Ehd2, Ehd4, Eif4a1, Eln, Enc1,
Esam, Fam111a, Fbln5, Fhl1, Fkbp1a, Flna, Fos, Gadd45a, Gdi2, Gga3, Glod5, Gnb1, Gpx3, Gsta2, Hacd1, Hand1, Hikeshi, Hopx, Hspa8, Hspb6, Hspb8, Htra1, Id1, Id3, Ifngr1,
Igfbp5, Il2rg, Inha, Iqsec2, Isca1, Isg20l1, Itm2c, Jtb, Jun, Jup, Kansl2, Khk, Kiaa1191, Klc4, Pnp, Lamtor1, Lamtor3, Ldb3, Ldha, Lmcd1, Lmod2, LOC685548, LOC690109, Lrrfip2, Ltbp4,
Luc7l2, Lum, Maf1, Maged2, Map2k5, Mbd3, Mcrip2, Mfap5, Mgat3, Mgp, Micos10, Mims1, Mmrn2, Mpc1, Mpst, Mrpl16, Mrpl17, Mrpl28, Mrps24, Mtch2, Mtx2, Myadm, Myl3, Nap1l4, Ndufa5,
Ndufb10, Ndufb11, Nedd4, Nid2, Nipsnap1, Npc2, Nptxr, Nrep, Ntmt1, Obscn, Ostf1, Oxa1l, P4hb, Pacsin2, Papss1, Pcolce, Pcsk6, Pdia3, Pdlim1, Pdlim3, Pecam1, Pfdn1, Pgam1, Phb2, Phlda3,
Phospho1, Pkdcc, Pklr, Pla2g5, Plaa, Plat, Plekhf1, Pmm2, Pmp22, Pmvk, Pnrc1, Pnrc2, Postn, Ppif, Ppp1cc, Ppp1r18, Ppp1r3c, Ppp2ca, Ppp2r1b, Prc1, Prdx2, Prph, Psma1, Psmb3, Psmb7,
Psmc2, Psme1, Ptgfrn, Ptgis, Pts, R3hdm2, Rab11a, Rab3a, Rack1, Ramp2, Rbis, Rbm18, Rcan2, RGD1561181, Rheb, Rhoa, Rhoc, Rhog, Rmnd5a, Rnpep, Rpl10, Rpl39, Rpl6, Rps15, Rps3a,
Rps6, Rrad, Rraga, RT1-Da, Rtn1, Rtn2, S100a1, S100a16, Schip1, Scoc, Sdhd, Sec11a, Selenof, Selenop, Sert1, Sh3bgr, Slain2, Slc25a3, Slc48a1, Sln, Slpi, Smim7, Snw1, Snx3, Sorbs2,
Sox18, Sparc, Sparcl1, Sptbn1, Srsf11, Srsf5, Stmn1, Stx17, Sub1, Dst, Swi5, Tagln, Tagln2, Taldo1, Tardbp, Tgm2, Tie1, Timm17a, Timm21, Timm23, Tjp1, Tle5, Tmcc2, Tmem14c, Tmem50a,
Tmem65, Tnfrsf12a, Tob2, Tomm22, Tpm2, Tpm4, Tppp3, Tprg1l, Tpt1, Trim72, Tuba1b, Txn1, Ube2f, Ucp2, Usp5, Vegfb, Vim, Vps29, Ybx3, Ywhag, Zeb1, Zfp36l1, Zfx

Gene set: Amiodarone-147 mg/kg in CMC-Rat-Heart-5d
